# CPC014 A549 6H-s1122-10.0

Organism: Homo sapiens
Source: Enrichr library LINCS L1000 Chem Pert
Set type: genes differentially expressed after treatment with a drug or compound
Resource: https://clue.io/

Up-regulated or higher (102):
ACOX1 ADCY9 ADD3 AFF1 ALG12 ALPG AP1S1 APAF1 APMAP APOA1 APOBEC3A APOBEC3B ARHGAP19 ARHGAP33 ATP6V0A2 ATXN2L BBIP1 BTD BTG1 CASKIN2 CBLB CCND1 CCND2 CCR1 CD4
CDC14A CLCNKB CNOT8 COCH CYP1A2 DCAF11 DEFB1 DHX38 DNAJC6 EIF4G3 FBXL12 FEN1 FGA FRMPD1 GJB3 GRM5 HNRNPA3 HUNK IDH3A IFI44L IGF1R IGFALS IL12A IL22RA1 IL27RA
IQGAP1 ITCH ITGA4 ITGB5 ITPR1 KBTBD11 KERA KRT31 LEPR MAP4K5 METTL4 MYLK NAP1L1 NBR1 NCR3 NOX1 NPAS1 NUDT18 OR10J1 ORC1 P2RY14 P2RY2 PATJ PHC1 PLCE1
PNOC POU3F2 PPFIBP2 PPP1R7 PRAMEF11 PRPSAP2 PTGDR RBCK1 REEP4 SYNRG TCF3 TDRD3 TF TMEM230 TMEM97 TP53AIP1 TRIM13 WNT7A WSB2 XK ZBTB24 ZNF148 ZNF783 ZNF79 ZNHIT2
ZNHIT3 ZNHIT6

Down-regulated or lower (63):
ACTN2, ADH7, AHNAK, ALOX12, ANKRD55, ANXA5, APOC2, AQP1, ARHGAP25, ARHGAP32, ATP2B2, AURKA, B3GALT1, BAD, BCL7A, BTG3, CBFB, CDC42, CEACAM5, CHI3L1, CROCC, CYP3A5, DAB1, DAG1, DAXX,
DEGS1, DEPDC5, DHRS2, DSG2, DTNB, EED, EGFL6, EIF4A1, EML3, EPO, FKBP4, FNBP1, GDI2, GMIP, GPR65, HEG1, HROB, HSPH1, INPP1, KLHL21, LAMA3, MELK, NUSAP1, PAK6, PIK3R4,
PSMD2, PVRIG, RFX5, RHOV, SEC61A2, SH3BP5, SLC25A14, STAT5B, STK25, TSPAN4, USP1, XBP1, ZNF586
